Gene set: CPC003 HA1E 6H-ssr 69071-10.0
Species: Homo sapiens
Database: Enrichr library LINCS L1000 Chem Pert
Set type: genes differentially expressed after treatment with a drug or compound
Resource: https://clue.io/

Up-regulated or higher (114):
CTF1, POLD4, IL17RC, BAIAP2, NREP, GSDME, PHGDH, MELK, NRL, ITPR1, PTK2B, APEH, KIR2DS2, KIRREL1, ZNF10, TJAP1, MSX1, ADD3, CALCRL, ANP32A, DGAT1, TAF4, LHX1, DDX3X, CEP104,
HSP90B1, TBC1D1, EPHA3, HDAC6, NSDHL, ASMTL, CS, ALDH3A1, NOX4, EDA, RANBP9, IGHM, GET1, ANKRD17, CD33, FAM149B1, UBE2C, KDM4B, NTRK2, PTMA, CDC5L, ADAM23, CLCNKB, DEXI, A4GALT,
SYNGR3, PI3, CFH, GYS1, CBLL1, PCLAF, GABRA6, APOOL, HTR5A, PPP1CA, ZNF83, DTL, UTP25, ALDOB, GTF3C2, FNBP1, SMG7-AS1, CD28, COL1A1, TCP10L, RRAGA, E2F2, KERA, HSPH1, CCKBR,
NPM1, DPM2, IL16, ASPN, FN1, NOTCH1, COPS8, TAF1A, KIF5C, KPNB1, JAK3, CEP76, NR0B1, NR4A2, CALU, ADCYAP1, ETNK2, CAPRIN1, CDH3, KHDRBS1, ZNF586, CCR9, KIF18B, MTERF3, CA4,
AP2S1, ARSD, PLXNB2, DICER1, HUS1, CCL25, SMC1A, BSPRY, KIF3B, KIAA0753, IGFBP1, BRD3OS, MAPRE3, ILK

Down-regulated or lower (92):
SLC2A6, ZNF79, CSTF1, CASP2, CALCB, ATXN2L, P2RY2, EIF2S2, CCDC40, ELK4, DHRS2, NPAS1, C6orf62, BUB1B, PPP1R15A, ISL1, COL6A1, BEX4, GOLPH3, ARID5B, CYP2A7, B4GALT7, APOA1, CYB5R2, PRKAR1A,
EPS8L2, RADX, RRN3, ATP2A3, RECK, CTDSP1, IDH3G, ARHGAP15, GMNN, COPE, ARFRP1, CTNND1, FEV, P2RY14, CADM4, ACSL5, NUP133, AGRN, COG7, CREBBP, COL2A1, ZNHIT6, DKK3, SUGCT, REX1BD,
NALF2, DHDDS, CAMK2A, ERN1, HBS1L, CUEDC1, LYRM1, MIR9-1HG, RGS2, NUS1P3, RBCK1, NIBAN1, BRD4, DDR1, NOC2L, CPS1, RAB31, AK2, ADRA2A, AKR1C1, EDDM3B, ID4, CUL4B, COLGALT2, ANO10,
ABCF3, FAM53B, ACTL8, EPRS1, ADRB3, KCND3, BBS7, ZNF783, METTL4, ZNHIT2, DSP, PHC1, LHFPL6, ALG6, CCDC33, CALU, KDSR
